# methyldopa

Organism: Homo sapiens
Source: DSigDB
Evidence: expression signature from Connectivity Map microarrays

Up in HL60 cells (1):
- LINC00273 (long independently transcribed non-coding RNA 273)
